# CPC016 A549 6H-trazodone hydrochloride-10.0

Organism: Homo sapiens
Source: Enrichr library LINCS L1000 Chem Pert
Set type: genes differentially expressed after treatment with a drug or compound
Resource: https://clue.io/

Up-regulated or higher (100):
KNG1, GPATCH8, ITGB1BP1, NPRL3, CDKN1B, ETF1, TAF4, SOS2, MAPK1IP1L, NR2E3, NCR3, PGAM1, KDM4A, GGCX, ID4, IGHMBP2, IGHM, TCEAL4, MT1G, TANC2, MAP2K2, CTSL, BTG1, NBR1, IL13RA1,
NT5C, PRDM16, PPIA, PHC1, ARHGDIA, HAX1, PPIC, KRT5, FBXO9, TM4SF1, PDE4DIP, CDK2AP1, PDIA5, RELB, FASTKD5, DPT, CCND2, KLHL20, COPS8, TBC1D1, YME1L1, LSM14A, PRPSAP2, QKI, PHKA1,
KBTBD2, ATXN2L, ACOX1, COPS7B, GPD2, ADRB3, DICER1, MTMR7, CR2, NRXN3, TJAP1, TAPBPL, BRD3OS, NEU2, PPP1CA, CPSF7, KLF9, MEIS3P1, DTL, NRP1, SEC63, IFRD1, DBI, JPT2, KIF22,
IL22RA1, UBR7, PCNA, IGFALS, CCHCR1, MRM1, PPFIBP2, HUNK, MYCBP2, HUS1, PYGL, MLEC, AAGAB, LOC145678, MAGI1, NRXN2, MARS1, USP15, YIPF1, ITGA2B, PLIN3, CEP104, ZNF493, CXCR5, MRM2

Down-regulated or lower (98):
- POLR3F (RNA polymerase III subunit F)
- DDR1 (discoidin domain receptor tyrosine kinase 1)
- ASAP3 (ArfGAP with SH3 domain, ankyrin repeat and PH domain 3)
- C6orf62 (chromosome 6 open reading frame 62)
- CFAP68 (cilia and flagella associated protein 68)
- ZNF83 (zinc finger protein 83)
- HHEX (hematopoietically expressed homeobox)
- ITCH (itchy E3 ubiquitin protein ligase)
- FAM120A (family with sequence similarity 120 member A)
- TNFRSF4 (TNF receptor superfamily member 4)
- ESRP2 (epithelial splicing regulatory protein 2)
- DLG3 (discs large MAGUK scaffold protein 3)
- ZNF91 (zinc finger protein 91)
- CEBPE (CCAAT enhancer binding protein epsilon)
- SLC38A6 (solute carrier family 38 member 6)
- CD7 (CD7 molecule)
- VCAN (versican)
- CRTC3 (CREB regulated transcription coactivator 3)
- H3C11 (H3 clustered histone 11)
- NRG1 (neuregulin 1)
- BLM (BLM RecQ like helicase)
- GHITM (growth hormone inducible transmembrane protein)
- ADM (adrenomedullin)
- CD58 (CD58 molecule)
- CPS1 (carbamoyl-phosphate synthase 1)
- BIN1 (bridging integrator 1)
- LHCGR (luteinizing hormone/choriogonadotropin receptor)
- ASS1 (argininosuccinate synthase 1)
- POP5 (POP5 ribonuclease P/MRP subunit)
- SRPK3 (SRSF protein kinase 3)
- MBD2 (methyl-CpG binding domain protein 2)
- APEH (acylaminoacyl-peptide hydrolase)
- FMO2 (flavin containing dimethylaniline monoxygenase 2)
- RNASEH2A (ribonuclease H2 subunit A)
- ARRB2 (arrestin beta 2)
- GOLGB1 (golgin B1)
- BAHCC1 (BAH domain and coiled-coil containing 1)
- PRB1 (proline rich protein BstNI subfamily 1)
- SPPL2B (signal peptide peptidase like 2B)
- ZNF862 (zinc finger protein 862)
- RFX1 (regulatory factor X1)
- SSTR3 (somatostatin receptor 3)
- CUL4B (cullin 4B)
- SOD2 (superoxide dismutase 2)
- PLXDC1 (plexin domain containing 1)
- SKIC2 (SKI2 subunit of superkiller complex)
- SRGN (serglycin)
- ZNF821 (zinc finger protein 821)
- QTGAL (queuosine-tRNA galactosyltransferase)
- AK2 (adenylate kinase 2)
- PODXL (podocalyxin like)
- AKR1C1 (aldo-keto reductase family 1 member C1)
- BAHD1 (bromo adjacent homology domain containing 1)
- IL1R1 (interleukin 1 receptor type 1)
- SQLE (squalene epoxidase)
- PLP1 (proteolipid protein 1)
- RARB (retinoic acid receptor beta)
- PLOD2 (procollagen-lysine,2-oxoglutarate 5-dioxygenase 2)
- CPNE3 (copine 3)
- PSMC6 (proteasome 26S subunit, ATPase 6)
- PLXNA1 (plexin A1)
- SLC30A10 (solute carrier family 30 member 10)
- AMZ2 (archaelysin family metallopeptidase 2)
- ARHGAP25 (Rho GTPase activating protein 25)
- HSPA8 (heat shock protein family A (Hsp70) member 8)
- SLC35E2A (solute carrier family 35 member E2A (pseudogene))
- BAZ2A (bromodomain adjacent to zinc finger domain 2A)
- DENR (density regulated re-initiation and release factor)
- ATXN7L1 (ataxin 7 like 1)
- EHMT1 (euchromatic histone lysine methyltransferase 1)
- HADH (hydroxyacyl-CoA dehydrogenase)
- PLXND1 (plexin D1)
- IL17RC (interleukin 17 receptor C)
- GOLPH3L (golgi phosphoprotein 3 like)
- TOR1A (torsin family 1 member A)
- ITGA10 (integrin subunit alpha 10)
- COL8A1 (collagen type VIII alpha 1 chain)
- DPYD (dihydropyrimidine dehydrogenase)
- BMP7 (bone morphogenetic protein 7)
- EHD1 (EH domain containing 1)
- PNLIPRP2 (pancreatic lipase related protein 2 (gene/pseudogene))
- SLC22A1 (solute carrier family 22 member 1)
- PMPCA (peptidase, mitochondrial processing subunit alpha)
- CMPK1 (cytidine/uridine monophosphate kinase 1)
- CASP10 (caspase 10)
- CIB2 (calcium and integrin binding family member 2)
- SIKE1 (suppressor of IKBKE 1)
- SERPINB3 (serpin family B member 3)
- FPGS (folylpolyglutamate synthase)
- CEP135 (centrosomal protein 135)
- ATG12 (autophagy related 12)
- SPINK2 (serine peptidase inhibitor Kazal type 2)
- SRC (SRC proto-oncogene, non-receptor tyrosine kinase)
- HEMK1 (HemK methyltransferase 1, mitochondrial release factors N(5)-glutamine)
- DHRS2 (dehydrogenase/reductase 2)
- PWP1 (PWP1 homolog, endonuclein)
- CLN5 (CLN5 lysosomal BMP synthase)
- DNAJC4 (DnaJ heat shock protein family (Hsp40) member C4)
